Organism: Homo sapiens
Source: Enrichr library LINCS L1000 Chem Pert
Set type: genes differentially expressed after treatment with a drug or compound
Resource: https://clue.io/

Up-regulated or higher (47):
APOD, BST2, BZW2, CAPG, CD48, CXCL5, CXCL6, CXCR4, CYBA, FAM30A, FEZ2, GPM6B, GPR171, GSTM3, GUCY1A1, HERC5, HEY1, HOXA5, JADE2, KRT19, LAPTM4B, LCN2, LGALS1, LPL, LY75,
MMP7, NDN, NXT2, PODXL, PPP1R3C, PROM1, RAB2A, SCUBE2, SEL1L3, SELL, SERPINA3, SLC75A1, SST, STAT3, TEX10, TFPI, TNFAIP6, TOMM34, TPBG, TSC22D1, TUSC3, VAMP8

Down-regulated or lower (48):
ACOX2, AEBP1, ASS1, BGN, BHMT2, CALML4, CD24, COL11A1, COL1A1, COL5A2, COMP, CPT1A, CRELD2, CTBP2, DDAH1, DIO1, EPHX1, EPHX2, FADS2, FBLN1, GJA1, GSAP, GSTA1, HSD11B2, IGF1R,
IPO13, JAG1, LGR5, MAFB, MKNK1, MMP2, MSH6, MTSS1, MUC5B, NDRG1, NKX3-1, PDGFC, PLS3, PTGIS, S100P, SFRP4, SMCO4, SPTBN1, SULF1, TAGLN, VCAN, ZMYM2, ZNF395

Gene set: LJP009 HEPG2 24H-SB-239063-10
